Set: CB-20-ND22_0.1uM
Species: Homo sapiens
Database: Harmonizome dataset NIBR DRUG-seq U2OS MoA Box Gene Expression Profiles
Description: Dose=0.1uM, (2S)-2-[[(2S)-2-[[cyclohexylmethyl(hydroxy)phosphoryl]amino]-4-methylpentanoyl]amino]-3-(1H-indol-3-yl)propanoic acid, Endothelin-Converting Enzyme (ECE) Inhibitors targeting ECE1, ECE2 (Novartis, 10028014)
Link: https://pubchem.ncbi.nlm.nih.gov/compound/10028014
Set type: drug perturbation
Association: gene-drug perturbation associations by differential expression of gene following drug perturbation
Measurement: gene expression by RNA-seq

Increased expression (10):
DHRS2 HHATL NONO NT5DC2 RNASEK MYL2 RPS15 APRT NOP53 RPL15

Decreased expression (3):
FJX1, ATP8B3, NARS2
